Organism: Homo sapiens
Source: Harmonizome dataset LINCS L1000 CMAP Chemical Perturbation Consensus Signatures
Set type: small molecule perturbation
Association: gene-small molecule associations by differential expression of gene following small molecule perturbation
Measurement: gene expression by L1000 assay

Increased expression (1):
MAMLD1

Decreased expression (2):
- TUBB6 (tubulin beta 6 class V)
- IARS2 (isoleucyl-tRNA synthetase 2, mitochondrial)

Gene list: BRD-K64494970
